# GSE135514 2 V 6 DASATINIB HUMAN

Organism: Homo sapiens
Source: Enrichr library RummaGEO DrugPerturbations 2025
Set type: genes differentially expressed after treatment with a drug or compound
Resource: https://rummageo.com/

Up-regulated or higher (918):
AARS1, ABHD4, ACAD11, ACSL1, ACSL4, ACTR6, ADAM17, ADCY9, ADGRG1, ADHFE1, ADM2, AGO3, AGO4, AGTPBP1, AHI1, AHNAK2, AIMP1, AK7, AKR1B10, AKTIP, ALDH18A1, ALDH1L2, ALG11, ALG2, ALKBH3,
ALKBH5, ANKHD1, ANKIB1, ANKMY2, ANKRD42, ANXA4, APBB3, APH1B, APOL2, AQP3, ARCN1, ARF4, ARFGAP3, ARFGEF2, ARFGEF3, ARFIP2, ARHGAP12, ARIH2, ARL14EP, ARL2BP, ARV1, ASAP3, ASB9, ASIC4, ASS1,
ATF3, ATF6, ATG12, ATG13, ATG14, ATM, ATOSA, ATXN3, AVL9, AVPI1, B3GNT9, BAG1, BAIAP2L2, BAIAP3, BBS9, BET1, BET1L, BIRC2, BIVM, BLZF1, BOD1, BPNT2, BRS3, BSDC1, BTN3A1,
BTN3A3, C11orf24, C1D, C1QTNF6, C20orf96, C5AR1, C5orf63, C6orf62, C9orf72, CA5B, CACNA2D2, CADPS2, CALCOCO1, CALCOCO2, CALCRL, CALU, CAMLG, CAPRIN2, CATSPERG, CBFA2T2, CCDC122, CCDC144A, CCDC149, CCDC191, CCDC30,
CCDC40, CCDC9, CCN3, CCNI, CCNP, CD163L1, CD55, CD72, CDC50A, CDK7, CDKL5, CDON, CEBPG, CELF5, CEP104, CEP290, CEP57, CEP95, CERCAM, CFAP210, CFAP263, CFAP36, CFAP44, CFAP73, CHAC1,
CHCHD7, CHI3L1, CHMP1B, CHMP4C, CHODL, CLCN4, CLCN6, CLDN1, CLIP3, CLIP4, CLK4, CLSTN3, CNGB1, CNST, COG1, COG3, COG5, COG6, COLEC11, COMMD6, COPA, COPB1, COPB2, COPG1, COX19,
COX7A2L, CPE, CPEB2, CREB3L4, CREBL2, CREBZF, CREG1, CRELD1, CRIPT, CRYBG3, CSGALNACT1, CSNK1A1, CTBS, CTSF, CTSL, CUL7, CYB5D1, CYLD, CYP1A1, CYP1B1, DACT3, DAD1, DBT, DCAF10, DCLK2,
DCTN4, DCTN5, DDIT3, DDIT4L, DDR2, DDX1, DDX17, DDX18, DDX59, DENND10, DENND11, DENND2C, DENND4A, DENND5B, DERL1, DHDDS, DIRAS2, DIS3, DLG5, DMGDH, DMKN, DMRT1, DMTF1, DMXL2, DNAJB2,
DNAJC10, DNAJC25, DNAJC3, DNTTIP1, DORIP1, DPH5, DPY19L3, DQX1, DUS4L, DUSP16, DXO, DYM, DYRK3, DYRK4, ECH1, ECM2, ECPAS, EDC3, EEF2K, EGFL7, EIF2A, EIF2AK3, EIF2AK4, EIF2D, EIF3H,
ELK4, EMD, EML6, ENTPD4, ENTPD7, ENTREP1, EPGN, EPRS1, ERCC5, ERLEC1, ERN1, ESCO1, ETS2, EVA1C, EVI5, EXD2, EXT1, EXTL2, FAHD1, FAM114A1, FAM117A, FAM149B1, FAM177A1, FAM184B, FAM199X,
FAM220A, FAM8A1, FBLL1, FBXL16, FBXL2, FBXO8, FBXW10B, FBXW2, FBXW8, FEM1B, FIBIN, FKBP14, FKBP7, FLVCR1, FNDC3A, FNTA, FOXO3, FSCN1, FSIP1, FTL, FYN, FYRD1, GABARAPL1, GADD45G, GALNT3,
GARNL3, GARS1, GATAD1, GCC1, GFPT1, GGCX, GK, GLT8D2, GNG7, GNL2, GNL3, GOLGA2, GOLGA3, GOLGA8B, GOLGB1, GOLPH3, GOLPH3L, GOLT1B, GOPC, GORAB, GOSR1, GOSR2, GPATCH2L, GPCPD1, GPNMB,
GPR107, GPR158, GPR179, GPR180, GPRIN2, GPX8, GRAMD1B, GSDMB, GSTM2, GZF1, HBP1, HDLBP, HEATR5A, HERPUD1, HINT3, HMGN4, HOMER2, HRK, HS1BP3, HSPA13, HSPA5, HTRA3, HYOU1, IARS1, IBTK,
ICA1, ICAM3, ICE2, IDH1, IDI1, IFT172, IFT20, IGBP1, IKBIP, IL18, IL1RN, IL6R, INA, INKA2, INSYN2A, INTS10, IQCB1, IQCN, IRAK3, ITGA2, JAK3, JMY, JRKL, KCNIP3, KCNK1,
KCNK6, KCTD7, KDELR2, KDELR3, KDM4C, KHDC4, KIF27, KIN, KIZ, KLC4, KLF13, KLHDC7B, KLHL24, KLHL31, KLRC1, KRABD4, KRT81, KRTAP5-1, KSR1, L1CAM, L3HYPDH, L3MBTL2, LAMTOR3, LARP1B, LARP6,
LARS1, LCA5L, LDLRAD1, LGALSL, LIPE, LMAN1, LMCD1, LOC102724428, LOX, LPAR3, LPIN1, LPO, LRATD2, LRRC23, LTBP4, LTN1, LYST, LZIC, MAB21L3, MAGED1, MAGEF1, MAGEH1, MAN2A1, MANBA, MAP1B,
MAP1LC3B, MAP2K6, MAP3K2, MAPK4, MARCHF8, MARVELD1, MBD4, MCOLN3, MCUR1, MED28, MEIS1, MFAP3, MFAP3L, MFF, MFN1, MFSD2A, MGST3, MIA3, MID2, MIGA1, MINAR1, MINDY2, MLEC, MLXIPL, MMAB,
MMP1, MNT, MOB3B, MOCOS, MON1B, MON2, MORF4L2, MOSPD2, MPC1, MPHOSPH8, MRO, MRPS14, MSTO1, MTHFR, MTRFR, MTURN, MTUS1, MTX3, MUC15, MXD1, MXD4, MYNN, MYO5B, MYO7A, MYSM1,
N4BP2L2, NAA35, NAA80, NADK2, NAP1L5, NAPG, NARS1, NBAS, NBPF1, NBPF11, NBPF12, NCR3LG1, NDEL1, NDUFAB1, NEK9, NFIL3, NFX1, NGLY1, NGRN, NHLRC3, NIBAN1, NIBAN3, NKX6-1, NLRC3, NMD3,
NMRK1, NOD2, NOL6, NPAS2, NPIPB5, NPRL2, NR4A2, NR4A3, NRBF2, NSUN4, NTN5, NUCB2, NUDT16, NUS1, NVL, NXPE3, OCEL1, OFD1, OGA, OGT, OPTN, OR5A2, OSBP, OSBPL2, OVGP1,
OXGR1, P2RX7, P4HB, PANK3, PAPSS2, PARP4, PARP6, PCDHB16, PCNX4, PDE4B, PDE4D, PDE4DIP, PDE7B, PDE8A, PDP2, PDXDC1, PEG10, PES1, PGM3, PGPEP1, PGRMC2, PHGDH, PHKB, PI4K2A, PIBF1,
PIK3C2A, PIKFYVE, PILRA, PIP5K1B, PIR, PJA2, PKIG, PLA2G4C, PLA2G6, PLCD1, PLD3, PLPP5, PMM2, PMS2, PNMA8A, PNPLA3, PNPLA7, PNPLA8, PNRC1, POLR1B, POLR3A, POLR3D, POT1, POTEH, PPARA,
PPFIBP1, PPIL3, PPIL6, PPIP5K2, PPM1H, PPM1K, PPP1R15A, PPP1R3E, PREPL, PRSS16, PRSS23, PRSS56, PSMC4, PTGES2, PTP4A1, PTPN22, PTPN4, PTPRM, PXDC1, PXK, PYCR1, RAB1A, RAB30, RAB39B, RAB3GAP2,
RABGEF1, RAPGEF2, RARS1, RARS2, RASA3, RASAL3, RBKS, RBM39, RBSN, REXO2, RFXAP, RGL3, RGPD1, RGS16, RHOBTB1, RHOBTB2, RHOBTB3, RHOQ, RHOU, RHOV, RILPL2, RIMKLB, RINL, RINT1, RIOX2,
RIPK2, RNF125, RNF170, RNF185, RNF187, RNF216, RNF41, RNMT, RNPC3, RPS6KA2, RPS6KC1, RRAGC, RRBP1, RSRP1, RTL10, RUNX3, SAR1B, SARM1, SARS1, SBF2, SC5D, SCD, SCFD1, SCFD2, SCGB1D1,
SCML1, SCN3B, SDCBP2, SEC13, SEC16A, SEC22A, SEC22B, SEC23A, SEC23IP, SEC24A, SEC24D, SEC31A, SEC61A1, SEC61G, SEL1L, SEL1L3, SELENBP1, SELENOI, SELENOS, SERP1, SERPINB6, SERPINF2, SESN2, SETX, SFXN3,
SGTB, SH3BP5, SH3GLB1, SHMT2, SHOX2, SIAH2, SIKE1, SIRT2, SKIC3, SLC16A13, SLC16A4, SLC17A5, SLC19A2, SLC1A1, SLC1A4, SLC22A15, SLC25A16, SLC25A20, SLC25A27, SLC25A36, SLC25A46, SLC25A51, SLC26A2, SLC2A10, SLC2A11,
SLC30A4, SLC30A5, SLC30A7, SLC31A1, SLC33A1, SLC35A2, SLC35A3, SLC35E1, SLC35F6, SLC39A13, SLC39A7, SLC41A2, SLC46A1, SLC67A2, SLC6A20, SLC6A9, SLC7A1, SLC7A11, SLC7A5, SLC9D1, SLFN5, SLPI, SMAD5, SMAP1, SMIM10L2B,
SMIM11, SMIM14, SMOC1, SMOX, SMYD5, SNAP23, SND1, SNED1, SNPH, SNTB1, SNX1, SOAT1, SP100, SPAG9, SPATS2L, SPEF2, SPICE1, SPIN3, SPIRE1, SPNS1, SPTY2D1, SQLE, SQSTM1, SRGAP2, SRP54,
SRPRA, SRPRB, STAM2, STAT2, STC2, STT3A, STX5, SUCO, SUGT1, SUPV3L1, SURF4, SYAP1, SYCP2, SYNGAP1, SYTL1, SYTL5, SYVN1, SZT2, TACC2, TARS3, TASOR2, TBC1D16, TBC1D20, TBC1D23, TBC1D32,
TBC1D8B, TBCEL, TBL1X, TCEA1, TDRD5, TDRKH, TEC, TENT5A, TES, TFF1, TGDS, THAP6, THEMIS2, TLCD2, TM7SF2, TM9SF2, TM9SF3, TMED2, TMED3, TMEM106A, TMEM135, TMEM154, TMEM161B, TMEM167A, TMEM167B,
TMEM182, TMEM198, TMEM216, TMEM248, TMEM263, TMEM39A, TMEM50B, TMEM86A, TMEM97, TMF1, TMOD2, TNIK, TOMM6, TOR1AIP2, TP53BP1, TP53INP1, TPT1, TRIM52, TRMT13, TRMT2A, TSC1, TSC22D1, TSLP, TSNAX, TSPOAP1,
TSPYL2, TTC14, TTC17, TTC3, TTC39B, TTC39C, TTLL11, TUBA1A, TUBE1, TXNDC11, TYW5, UAP1, UAP1L1, UBA5, UBE2J1, UBFD1, UBLCP1, UBXN7, UFM1, UGDH, UGGT2, ULBP1, UNC13A, URB1, USO1,
USP36, USP40, UST, UTP6, VAMP2, VAMP4, VAT1, VIRMA, VPS13C, VPS39, VPS53, VPS54, VSIG2, VWDE, WARS1, WDR19, WDR26, WDR36, WDR41, WDR5B, WHRN, WIPF3, WIPI1, WRN, XPNPEP3,
XPOT, YIF1A, YIPF2, YIPF4, YIPF5, YIPF6, YKT6, YME1L1, YPEL5, ZBTB11, ZBTB18, ZBTB25, ZBTB38, ZBTB41, ZCCHC7, ZCCHC9, ZFAND1, ZFAND3, ZFC3H1, ZFP14, ZFP28, ZFPL1, ZFYVE9, ZHX3, ZMYM2,
ZMYM5, ZMYM6, ZNF10, ZNF12, ZNF226, ZNF229, ZNF292, ZNF320, ZNF322, ZNF331, ZNF350, ZNF383, ZNF391, ZNF417, ZNF432, ZNF44, ZNF449, ZNF451, ZNF526, ZNF528, ZNF529, ZNF550, ZNF561, ZNF568, ZNF577,
ZNF587, ZNF587B, ZNF594, ZNF621, ZNF667, ZNF674, ZNF70, ZNF740, ZNF75D, ZNF761, ZNF805, ZNF816, ZNF83, ZNF841, ZNF862, ZNG1A, ZSCAN30, ZSWIM6

Down-regulated or lower (1265):
ABCB9, ABCC3, ABCD1, ACAA1, ACAA2, ACADVL, ACER3, ACKR2, ACOT7, ACOX2, ACP2, ACSL5, ACTG1, ACTL6A, ACTN1, ACTR1A, ACTR2, ACTR3, ADAM15, ADAMTS4, ADGRE5, ADGRL1, ADORA1, ADRB2, ADRM1,
AFAP1, AFAP1L1, AFG3L2, AGFG2, AGO2, AGR2, AK1, AK4, AKIRIN2, AKR1B10, AKR7A2, AKT1, ALDH1A3, ALDH1B1, ALDH7A1, ALG6, ALG8, ALKBH4, ALPP, ALYREF, ANAPC7, ANKRD13B, ANKRD39, ANKRD44, ANKRD54,
ANXA2, AP1B1, AP1M2, AP1S1, APCDD1, APEH, APLP1, APOBEC3B, APOO, APRT, ARAP3, ARHGAP11A, ARHGAP19, ARHGAP27, ARHGAP28, ARHGDIA, ARHGEF26, ARHGEF39, ARL2, ARL4C, ARL6IP1, ARRB1, ASF1B, ASRGL1, ATAD2,
ATAD5, ATP1A4, ATP5MC3, ATRNL1, ATXN10, ATXN7L2, AUNIP, AURKA, AURKB, AXIN2, AZIN1, B3GLCT, B3GNT3, B4GALT2, B4GALT5, B9D2, BAHCC1, BAHD1, BARD1, BARX2, BCAP31, BCAR1, BCKDK, BCL11B, BCL2L1,
BCL7C, BEND3, BICC1, BICD2, BIRC5, BLM, BLMH, BLOC1S3, BMP4, BRCA1, BRIP1, BST2, BTBD3, BTN2A1, BUB1, BUB1B, C11orf98, C1orf116, C1QL1, C21orf58, C5orf34, C6orf141, C9orf40, CACNB3, CADM4,
CALML5, CAMK1, CAMK2G, CAMK2N1, CAPN1, CAPN2, CAPZB, CARHSP1, CARM1, CASP7, CAV1, CAVIN1, CBFB, CBX2, CCAR2, CCDC137, CCDC150, CCDC160, CCDC85B, CCDC86, CCHCR1, CCM2, CCNB1, CCNB2, CCND1,
CCND3, CCNE1, CCNE2, CCNF, CCT2, CCT3, CCT4, CCT5, CCT6A, CCT7, CCT8, CD24, CD2BP2, CD82, CDAN1, CDC20, CDC25A, CDC25B, CDC25C, CDC42BPG, CDC42EP4, CDC42SE1, CDC45, CDC6, CDCA2,
CDCA3, CDCA5, CDCA7, CDCA8, CDH15, CDK1, CDK2, CDK2AP1, CDKN2A, CDKN2D, CDR2L, CDT1, CEACAM6, CEBPA, CENPA, CENPF, CENPH, CENPI, CENPK, CENPL, CENPM, CENPN, CENPO, CENPQ, CENPU,
CENPV, CENPX, CEP131, CEP15, CEP72, CEP78, CERS2, CES1, CGN, CHAC2, CHAF1A, CHEK2, CHMP1A, CHMP6, CHRNA5, CHST11, CHST14, CHSY1, CHTOP, CIART, CIP2A, CITED4, CLDN8, CLEC7A, CLN3,
CLN6, CLSPN, CLTB, CLUH, CMPK2, CMTM7, CNBP, CNIH2, CNN2, CNN3, CNPPD1, COA4, COL4A1, COMT, COPG2, COPS6, COQ8A, COQ8B, CORO1A, CORO1C, COTL1, COX17, COX7B, CPNE2, CPXM1,
CRABP2, CRACR2B, CRIM1, CRISPLD2, CRY1, CRYBG2, CSE1L, CSTF2, CTNNB1, CTPS1, CTPS2, CTSB, CTSC, CTSD, CTXN1, CX3CL1, CXCL16, CYFIP1, DAB2IP, DAGLB, DARS2, DBF4B, DBN1, DBNL, DCAF12,
DCAF15, DCK, DCP2, DCTN2, DDIAS, DDR1, DDX20, DDX5, DEPDC1B, DEPDC7, DEPP1, DERA, DGAT2, DGKZ, DHRS11, DHRS7B, DHTKD1, DHX15, DHX30, DHX37, DHX8, DHX9, DIAPH1, DKC1, DKK1,
DLGAP5, DNA2, DNAJA1, DNAJB1, DNAJC9, DNMT1, DNMT3A, DNMT3B, DNPH1, DONSON, DPP3, DSCC1, DTL, DTX4, DTYMK, DUSP6, DUSP7, DYNC2I2, DYRK2, E2F1, E2F2, E2F7, E2F8, ECE1, EDN2,
EEIG2, EEPD1, EFHD2, EFNB1, EFNB2, EFTUD2, EGR1, EHD1, EHMT2, EI24, EIF3I, EIF4A1, EIF4E, EIF5A2, EIF5AL1, ELAVL1, ELOF1, ELOVL1, ELP6, EMC1, EMC10, EMP1, EMP2, ENC1, ENSA,
EPHB3, EPHB4, ERAL1, ERCC6L, ERP27, ESCO2, ESPL1, ESRP2, ETFB, ETNK2, ETV1, ETV4, ETV5, EVA1A, EWSR1, EXO1, EXO5, EXOSC2, EXOSC5, EXOSC9, EXTL3, EZH2, EZR, FAABTP, FAAP24,
FAM111B, FAM174C, FAM53C, FANCA, FANCD2, FANCG, FANCI, FARP2, FBLN1, FBXL19, FBXO5, FDX2, FEN1, FGD1, FGD3, FHOD1, FIBP, FIRRM, FJX1, FKBP4, FLII, FLNA, FMNL3, FOSL1, FOXD2,
FOXI1, FOXQ1, FUS, FUT8, FXR2, FXYD6-FXYD2, FZD5, FZD7, GADD45B, GALP, GAPDH, GAS2L1, GAS7, GBE1, GBP1, GEMIN4, GEMIN5, GET3, GGT5, GGT6, GINS1, GINS2, GINS3, GINS4, GIPC1,
GJA5, GJB3, GKN1, GLYATL2, GM2A, GMNN, GMPS, GNAS, GOT2, GPAA1, GPC4, GPKOW, GPR108, GPR137, GPR143, GPRIN1, GPS1, GRAMD2A, GRB7, GRHL2, GRHL3, GRIN2A, GRK5, GRK6, GRTP1,
GSDMC, GTF2I, GTF3A, GTF3C5, GTF3C6, GTSE1, GYG1, H2AC12, H2AJ, H2AX, H2AZ2, H2BC9, H3-3B, HACD3, HADH, HASPIN, HAT1, HAUS8, HDAC1, HDAC2, HELLS, HIP1, HJURP, HLA-A, HLA-C,
HMCES, HMGB1, HMGB2, HNRNPA1, HNRNPAB, HNRNPK, HNRNPL, HNRNPM, HOMER3, HOXC11, HOXC13, HPRT1, HR, HRNR, HROB, HSP90AA1, HSP90AB1, HSPB1, HSPE1, HUNK, HYAL2, HYLS1, ICMT, ICOSLG, IDH2,
IER5L, IFFO2, IFITM3, IFRD2, IGFBP2, IGFBPL1, IL22RA1, IL22RA2, IL27RA, ILF3, INAVA, INCENP, INPP5B, IP6K2, IPO5, IQCC, IQGAP3, IRAK1, IRF1, IRF2BP1, IRS1, IRX6, ITGA3, ITGA9, ITGB4,
ITGB5, IVL, JADE2, JPT1, KARS1, KBTBD2, KCNC4, KCNK5, KCNN4, KCNS1, KDM1A, KDM2B, KIAA0040, KIAA1191, KIAA1549L, KIF14, KIF15, KIF18A, KIF18B, KIF20A, KIF22, KIF23, KIF24, KIF2C, KIF4A,
KIFC1, KIRREL1, KLC3, KLHL18, KLHL29, KLK10, KLK8, KLK9, KMO, KNSTRN, KPNA2, KRT14, KRT15, KRT16, KRT18, KRT19, KRT23, KRT4, KRT5, KRT6A, KRT6B, KRT79, KRT8, KRTAP3-1, KYNU,
LAMA4, LAS1L, LETM1, LFNG, LGALS9, LIMD2, LIMK1, LIMK2, LMNA, LMNB1, LMNB2, LMO2, LOC102724023, LPCAT2, LRG1, LRIG1, LRP11, LRP3, LRPAP1, LRRC8C, LRRC8E, LSM2, LSR, LUZP1, LYPD6,
LYPLA2, MAB21L4, MACROH2A1, MAD2L1, MAG, MALL, MAP1S, MAP2K7, MAP3K5, MAP3K6, MAPKAPK3, MAPRE1, MARCKS, MARCKSL1, MARK2, MASTL, MCM10, MCM3, MCM4, MCM5, MCM6, MCM7, MCMBP, MCRS1, MDFI,
MDK, MED11, MED16, MED25, MELK, MEMO1, MFGE8, MGAT4A, MGAT5, MGLL, MGP, MICALL1, MIDN, MIEN1, MIF4GD, MINDY4, MMACHC, MMP15, MMP7, MPDU1, MPP2, MPRIP, MRM1, MRM2, MRPL11,
MRPL16, MRPL20, MRPL30, MRPL35, MRPL36, MRPL4, MRPS2, MRPS34, MRPS6, MRPS7, MRTO4, MSH6, MSI1, MT1X, MT2A, MTA2, MTCL1, MTF2, MTFR2, MTHFD1, MXD3, MYBL2, MYC, MYD88, MYEOV,
MYH9, MYL12A, MYL6, MYO18A, MYO19, MYO1B, MYO1E, MYOF, NAA38, NAA60, NAB2, NACC1, NACC2, NANOS1, NAP1L4, NAXE, NCAPD2, NCAPD3, NCAPG, NCAPG2, NCAPH, NCK2, NCS1, NDC1, NDC80,
NDRG2, NDUFA11, NDUFA2, NDUFB4, NDUFB8, NDUFS2, NDUFS5, NDUFV2, NECTIN1, NECTIN2, NELFCD, NEMP1, NETO2, NEURL1B, NHSL3, NKX1-2, NLRP2, NLRP2B, NME1, NME4, NOC2L, NOP56, NPLOC4, NPPC, NPTN,
NRARP, NRF1, NRIP1, NRM, NRP1, NSD2, NT5C, NTN4, NUDCD1, NUDT1, NUF2, NUP107, NUP155, NUP160, NUP188, NUP205, NUP62, NXN, OAS3, OAT, OLFM2, OLFML3, ORAI1, OSBP2, OTUB1,
PABIR2, PADI2, PAFAH1B3, PAICS, PAK4, PALD1, PAQR4, PAQR7, PARP14, PBK, PCGF3, PCIF1, PCLAF, PCNA, PDAP1, PDCD2L, PDE12, PDGFB, PDGFC, PDHB, PDLIM1, PDLIM7, PDSS1, PER2, PER3,
PEX19, PFAS, PGAP6, PGRMC1, PHB1, PHETA1, PHEX, PHF19, PHLDA1, PHLDA2, PHLDB1, PIGO, PIGU, PIK3R3, PIMREG, PITPNM3, PKM, PKN3, PLAAT4, PLCB3, PLCH1, PLD2, PLEKHA4, PLEKHA6, PLEKHG2,
PLEKHO1, PLIN3, PLK2, PLPP2, PLPP3, PLS3, PLXNA1, PLXNA2, PLXNB2, PLXND1, POC1A, PODXL2, POLA1, POLA2, POLD1, POLD3, POLDIP3, POLE, POLE2, POLK, POLR1A, POLR1E, POLR1G, POLR2E, POLR3K,
POMGNT1, POP7, POTEF, PPCDC, PPIF, PPIL1, PPME1, PPP1CA, PPP1R14B, PPP1R1B, PPP1R8, PPP2R1B, PPP4C, PPP4R1, PPP5C, PPP6R1, PPY, PRAG1, PRC1, PRDX2, PRELID2, PRG2, PRICKLE1, PRIM2, PRKCD,
PRMT1, PRNP, PRPF4, PRPS2, PRPSAP1, PRR5L, PRRX2, PRXL2B, PSD4, PSG9, PSMA4, PSMC3, PSMC3IP, PSMC5, PSMD1, PSMD11, PSMD2, PSMD3, PSME1, PSRC1, PTBP1, PTDSS1, PTGER2, PTGES3, PTGFRN,
PTK7, PTTG1, PTTG1IP, PUF60, PVR, PXDN, PYCARD, PYDC1, RAB11FIP3, RAB20, RAB33B, RAB35, RABL6, RACGAP1, RAD21, RAD51, RAD51AP1, RAD54B, RAD54L, RAD54L2, RAI1, RALY, RAN, RANBP1, RANBP3,
RANGAP1, RAP2B, RAPGEF3, RARG, RBBP4, RBBP7, RBM14-RBM4, RBM38, RBM42, RCC1, RCC1L, RCC2, RCCD1, RCOR2, RDH10, REPIN1, REXO2, REXO5, RFC3, RFC5, RFT1, RFWD3, RGS12, RHBDL2, RHOC,
RHOG, RIC8A, RIPK4, RIPOR2, RMI1, RNASE6, RNASEH2A, RNASEH2B, RND3, RNF44, RNF8, RPH3AL, RPN2, RPP25, RPS6KA1, RPUSD3, RRM1, RRM2, RRP1B, RTKN, RTN4, RUNX1, RUSC1, RUVBL1, S100A10,
S100A13, S100A2, S100A3, S100A7, S100A7A, S1PR3, SAAL1, SACK1D, SACK1H, SAMD1, SAMHD1, SAPCD2, SARS2, SAYSD1, SCD5, SCPEP1, SDC1, SDHA, SEC14L3, SEH1L, SELENOW, SEMA3C, SEMA3F, SEMA6B, SENP3,
SEPHS1, SEPTIN8, SET, SFXN5, SGMS1, SH3BP1, SH3GL1, SH3TC2, SHCBP1, SHKBP1, SHROOM3, SIM2, SIX1, SLC10A3, SLC12A2, SLC1A3, SLC25A10, SLC25A11, SLC25A15, SLC25A19, SLC25A21, SLC25A5, SLC27A3, SLC27A4, SLC29A1,
SLC29A4, SLC35F2, SLC37A1, SLC39A1, SLC39A10, SLC39A3, SLC39A4, SLC43A2, SLC43A3, SLC44A2, SLC48A1, SLC52A3, SLC5A6, SLC6A14, SLC6A2, SLC7A8, SLCO2A1, SLCO3A1, SLF1, SLIRP, SLITRK6, SLPI, SLTM, SLX4, SMAD3,
SMAD6, SMARCB1, SMARCD2, SMIM29, SMPD4, SMTN, SMURF1, SNN, SNRNP70, SNRPA1, SNRPG, SOD1, SORBS1, SORT1, SOWAHA, SOX4, SP6, SPAG5, SPATA33, SPC24, SPC25, SPDL1, SPINDOC, SPRED1, SPRY4,
SPTSSB, SRC, SRCIN1, SRPK1, SRSF2, SRSF3, SRSF7, ST14, ST6GALNAC5, ST8SIA1, STAP2, STARD13, STARD7, STARD8, STAT3, STIM1, STIP1, STK10, STMN1, STOM, STRA6, STRIP1, STRN4, STS, STT3B,
SULT1A2, SULT2B1, SUN2, SUSD3, SUV39H1, SUV39H2, SWAP70, SZRD1, TACC3, TACSTD2, TAF5L, TAGLN2, TALDO1, TANK, TAX1BP3, TBC1D1, TBC1D2, TCF19, TCOF1, TCP1, TDP1, TEAD2, TEAD3, TEAD4, TECR,
TEDC2, TEF, TENT4A, TESMIN, TEX264, TFAP2C, TFDP1, TGFB2, TGFBRAP1, TGIF2, THAP4, THOP1, TICRR, TIMELESS, TIMM10, TIMM13, TIMP1, TINAGL1, TIPE1, TJP2, TK1, TLE3, TLE4, TLE5, TLNRD1,
TLR1, TM4SF1, TMCC2, TMEM106C, TMEM107, TMEM109, TMEM201, TMEM237, TMEM245, TMEM38A, TMEM51, TMEM54, TMEM63A, TMOD1, TMPRSS13, TMPRSS2, TMPRSS4, TNFSF13, TNNC1, TNS2, TNS3, TOE1, TOMM22, TOMM40, TOMM40L,
TONSL, TOP2A, TP73, TPM1, TPRN, TRAIP, TRIB2, TRIM14, TRIM8, TRIOBP, TRIP13, TRMT2B, TRNAU1AP, TROAP, TSKU, TSPAN15, TSPAN3, TTC31, TTC9, TTF2, TTLL12, TTLL4, TUBB, TUBB4B, TUBB6,
TUBD1, TUSC1, TUSC3, TXNRD2, TYMS, U2AF2, UBA1, UBA2, UBASH3B, UBE2C, UBE2E3, UBE2N, UBE2S, UBE2T, UBL4A, UCK1, UCP2, UHRF1, UNG, UPF1, UQCR11, UQCRC1, UQCRFS1, USF1, USP22,
USP5, UTP4, UXS1, UXT, VASN, VASP, VCL, VDAC1, VDR, VGLL1, VPS16, VPS37B, VPS72, VRK1, VWA1, WDR1, WDR62, WDR82, WEE1, WLS, WNT3, WNT3A, WNT4, WNT6, WNT7B,
WRAP53, WRNIP1, WSB2, WT1, WWC3, XPO1, XPO5, XRCC5, XRCC6, XXYLT1, YBX2, YBX3, YPEL1, YTHDF2, YWHAB, YWHAH, YWHAQ, ZBED4, ZC3H7B, ZDHHC12, ZFP36, ZFP36L2, ZGRF1, ZNF101, ZNF124,
ZNF143, ZNF395, ZNF48, ZNF492, ZNF703, ZNF704, ZNF71, ZNF76, ZNF778, ZNF850, ZNFX1, ZNRF1, ZSWIM4, ZWILCH, ZWINT

Study: GSE135514
